Ethinylestradiol-10 mg/kg in Corn Oil-Rat-Liver-3d
Rattus norvegicus, Enrichr library DrugMatrix

Set type: genes differentially expressed in rat or human cells and tissues after a compound
Resource: https://ntp.niehs.nih.gov/drugmatrix/

Up-regulated or higher (267):
Pklr, Slk, Ebf1, Myo9a, Nipsnap1, Cyp2c6, Cited4, Khk, Prpsap2, Pecr, Lage3, Slc5a1, Sstr2, Odc1, Tpsb2, Nudt4, Naxe, Asns, Gorasp1, Slc17a5, Enpp2, Ncln, Prdx4, Sds, Numb,
Emc6, Selenow, Asic3, Ephx2, Ppm1f, Hrk, Nsa2, Rpl39, Sert1, Nedd4, Acox2, Sfr1, B3gnt7, Jagn1, Tnfrsf9, Tln2, Vdr, Orm1, Rps15, Mbd3, Mllt6, Aanat, Hadh, Cpt1a, Isca2,
Flna, Acad8, Ceacam9, Pld2, Haao, Creb1, Nedd8, Rrp7a, Gc, Herpud1, Fkbp1a, Nlgn2, Spon2, Zfp787, Eef1b2, Eif2s1, Rpl10a, Pcyt1a, Ldlr, Chst10, Mag, Mgst1, Eif4a1, Srm, Gpha2,
Sh2b1, Rps8, Glod5, Faap24, Rhoc, Cavin3, RGD1561181, Bri3, Id3, Gsta2, Leng9, Hfe, Tacr1, Akap4, Dhrs1, Papss1, Pip5k1c, Katnbl1, Hmga2, Npm1, Cyp1a1, Zranb3, Tnf, C9h2orf69, Mat2b,
Inpp5b, Asgr2, Rai14, Mgat1, Sars1, Perp, Adra1b, Gldc, Ptpn7, Mrps5, Polr2i, Gfra3, Pola2, Suox, Fkbp11, Ugdh, Nptxr, Rpl10, Inmt, Ccng1, Mmp2, Tnfrsf11b, Sult1e1, Ywhag, Rps20,
Nradd, Tas1r2, Slc40a1, Pgap6, Sms, Anxa5, Srrm2, Adora1, Adora3, Il2rb, Hal, Akr7a3, Smad5, Slc6a18, CES5, Akr1d1, Armc10, Hspa8, Slc7a12, Inhbe, Slc27a2, Ppp4r3a, Muc17, Gars1, Hprt1,
Slc37a4, Banf1, Rps6, Pold4, Rpl32, Tceal9, Rack1, Isg20l1, Aox1, Mgat3, Cisd1, Psme1, Sparc, Mrpl4, Rps10, Pabir1, Usp2, Sec31a, Kti12, Ugp2, Kcna2, Stx1b, Klkb1, Tnfsf12, Map2k5,
Atp1a3, Cyp1b1, Hsd17b2, Pkd2, Rbm25l1, Vps33b, Serpini2, Marchf9, Alb, Adra2b, Gstm1, Gsta3, Dapk1, Vamp4, Slc14a2, Shmt2, Gss, Lsr, Rheb, Baat, Dio1, Ccr5, Pcna, Spp2, HSD3B, Hrg,
Scn4a, Setd1a, Arhgap8, Rpsa, Mat1a, Ndufb8, Copb2, Popdc2, Isyna1, Rhbdf1, Pfkfb1, Asxl1, Cxcl16, Myd88, Alpk3, Ibsp, Crmp1, Ghdc, Capn9, Pemt, Pcmtd2, Trnt1, C1qbp, Cyb5a, Dusp2,
Apoa1, Rpl18, Bsg, S100b, Agt, Olr1, Pilrb2l2, Txnip, Capn15, Rps19, Psmd11, Slc4a1, Cdc45, Vps51, P2rx2, Plau, Tp53, Foxa3, Acp3, Abtb2, Serpina3n, ARD1, Vipr1, Kmt2b, Tpt1,
Pnpla2, Gatad2b, Acsl4, Psmb3, Mgmt, Anapc2, Slpi, Ndufb11, Rps11, Ddx24, Bzw1, Ephx1, Gphn, Rpl6, Naxd, Grm7

Down-regulated or lower (333):
Aadat, Abcc6, Acaa2, Acadm, Acat1, Acly, Acp2, Acsl1, Acsl3, Acss2, Adi1, Adipor2, Ahcy, Akr1c14, Aldh3a2, Aldh6a1, Anapc11, Ang, Ankrd13c, Apcs, Apoa2, Apoa5, Apoc1, Apoe, Arap1,
As3mt, Asgr1, Atp5f1a, Atp5f1c, Atp5mc1, Atp5mc3, Avpr1a, Azgp1, Bcap31, Bkgd, Bola1, C13h1orf115, C1qb, C1qc, C1s, C2, C3, C4bpa, C4bpb, C5l1, C9, Ca3, Canx, Carhsp1, Ccl6,
Cd14, Cd302, Cd74, Cdc50a, Cdh1, Cdip1, Cela1, Cept1, Ces1c, Cfi, Chchd3, Chmp5, Chpt1, Cideb, Clpx, Cmbl, Cmpk1, Comt, Copz1, Cox5a, Cp, Cpb2, Crem, Csad, Csrp1,
Ctsc, Cxcl12, Cxxc5, Cyp1a2, Cyp2c11, Cyp2c22, Cyp2e1, Cyp3a18, Cyp3a23-3a1, Cyp4f6, Cyp51, Cyp7a1, Dcxr, Ddc, Dgat2, Dhtkd1, Dpys, Dstn, Ebp, Ece1, Echdc1, Eci3, Egfr, Ehhadh, Ei24,
Enpp3, Esd, Etfb, Ethe1, F10, F5, Fabp1, Fabp7, Fads1, Fads2, Fasn, Fbp1, Fcna, Fdft1, Fetub, Fgfr2, Ftcd, Fth1, G0s2, G6pc1, Gamt, Gbe1, Gck, Gckr, Gclc,
Gclm, Gda, Gjb1, Gk, Gls2, Glul, Gnmt, Gnpnat1, Grhpr, Gstt3, Gucy1b2, Hao2, Hectd1, Helz2, Hibadh, Hmgn1, Hnrnpm, Hp, Hsd17b10, Hsd17b6, Hsd3b7, Hspa5, Hspe1, Idi1, Il1rap,
Insig2, Ip6k1, Irf2bpl, Itih3, Itih4, Pnp, Kmo, Kynu, Lamtor2, Lcat, Ldha, Ldhal1, Lipc, Lman1, LOC120101643, LOC120102456, LOC685548, Lrp1, Lypla1, Maob, Mdh2, Mgat4b, Micos10, Mif, Mlycd,
Mpc1, Mpnd, Mrpl15, Mrps23, Msmo1, Mtarc1, Mtarc2, Mvd, Myh9, Napa, Ndufb10, Nfib, Ninj1, Nipsnap3a, Nit1, Nit2, Nme2, Notch2, Nr1h3, Nrep, Nsdhl, Nt5e, Oaf, Os9, Osgin1,
Otc, Pacc1, Pah, Pbld1, Pck1, Pdia3, Pdia5, Pex5, Pgam1, Pgk1, Pgrmc1, Pgrmc2, Pigr, Plbd2, Plg, Plpp3, Pmvk, Pnrc1, Pon2, Pop5, Ppa1, Ppdpf, Ppif, Ppp1r3c, Prodh1,
Prodh2, Prph, Psma4, Psma5, Psmb4, Psmb7, Psmd2, Psme2, Pts, Pttg1ip, Pxmp2, Pyroxd2, Rab5if, Rarres2, Rbbp7, Rbp1, Rcbtb2, Rcl1, Rdh11, Retsat, RGD1565157, RGD1565889, Rida, Rnase4, Rnf130,
Rpl12, Rps17, Rps3a, Samm50, Sar1b, Sc5d, Scarb1, Scp2, Sdf4, Sdhb, Sdhd, Sec11a, Secisbp2l, Selenof, Sephs2, Serpina10, Serpina3c, Serpina3m, Serpind1, Sigmar1, Slc10a1, Slc22a1, Slc22a18, Slc25a10, Slc25a20,
Slc25a25, Slc39a8, Slc6a13, Slco1a1, Smim14, Smpd1, Snrnp25, Sod1, Son, Srd5a1, Srsf11, Stac3, Stard10, Stmn1, Sts, Stt3b, Suclg1, Sult1a1, Sumo3, Sypl1, Tars1, Tfrc, Timm10, Tm4sf4, Tmbim6,
Tmed2, Tmem14c, Tmem150a, Tmem176a, Tmem205, Tmem256, Tmem97, Tpcn1, Tprg1l, Tram1, Tsc22d1, Tsku, Tspan31, Tst, Ttc13, Tubb4b, Txndc15, Tyrobp, Ube2l6, Ubl3, Upb1, Uqcrh, Vdac3, Vegfa, Vkorc1,
Vmp1, Vtn, Wbp1l, Wbp2, Wfdc2, Yipf1, Zfp36l1, Znrf1
